CD1B
Homo sapiens, Harmonizome dataset LINCS L1000 CMAP CRISPR Knockout Consensus Signatures

CD1b molecule. This gene encodes a member of the CD1 family of transmembrane glycoproteins, which are structurally related to the major histocompatibility complex (MHC) proteins and form heterodimers with beta-2-microglobulin. The CD1 proteins mediate the presentation of primarily lipid and glycolipid antigens of self or microbial origin to T cells. The human genome contains five CD1 family genes organized in a cluster on chromosome 1. The CD1 family members are thought to differ in their cellular localization and specificity for particular lipid ligands. The protein encoded by this gene localizes to late endosomes and lysosomes via a tyrosine-based motif in the cytoplasmic tail, and requires vesicular acidification to bind lipid antigens. [provided by RefSeq, Jul 2008] (NCBI Entrez Gene Database, 910)

Link: https://ncbi.nlm.nih.gov/gene/910
Set type: gene perturbation
Association: gene-gene associations by differential expression of gene A following perturbation of gene B
Measurement: gene expression by L1000 assay

Increased expression (249):
RNF167, GNAS, FIS1, APOD, TGFBI, CXCL13, MLPH, RRAGA, FASN, JCHAIN, COL4A5, LDOC1, ABCA2, NFATC3, MAP7, SCUBE2, TPSAB1, MAOA, GNA11, GPNMB, CCL19, SFTPB, DEGS1, XIC, SLC38A1,
STK26, SLC5A6, MYBL1, PLXNB2, PRKCZ, SFTPA2, ACTN4, TIMM22, MAZ, MPRIP, PLK1, G6PD, SH3BGRL, LY6E, MYH11, TGM2, MLF2, ACADVL, EPHX1, MINK1, VAMP1, ZBTB16, CD320, TFPI2, IPO13,
CTBP2, ITGA3, COL4A6, TSPAN13, SNRNP70, CLGN, PDPK1, SH3GLB2, ATG4B, LPCAT1, HAUS3, HLA-DQA1, RABEP2, GEM, TAX1BP3, RAB38, SLCO4A1, KANK2, AGRN, NIBAN1, NUMA1, SFRP1, RUBCN, PLAAT3, DNAJB2,
DDX11, SKIC2, TBC1D9, SPON2, TGFB1I1, MAT2A, CYP1B1, IL7R, CENPT, VGF, SCGB2A2, SCGB1A1, BRD4, SLC34A2, SIDT2, KCNK3, PCDH9, CYP4B1, CD40, EIF3B, ZSWIM8, UBA1, KAT2B, YBX3, PRKCSH,
AMIGO2, FOXM1, PKD1P1, CDIPT, SEMA3C, HPCAL1, ARID1A, DVL1, HGS, TTC39A, IDO1, SMAD7, PXDC1, FAM13A, VEGFA, PIEZO1, TNC, ACP5, BLNK, SMTN, TXLNA, INTS1, ENAH, C4BPA, CYFIP2,
AKAP8L, NOTCH2, SLC4A2, COL7A1, SLC29A1, UBR4, RBPJ, CD79A, PLEKHA5, TXNIP, SLC20A1, PRSS8, CAV1, GUSB, ZMIZ1, HIP1R, TAPBP, WDR45, NAPA, TENT4A, RNF40, MX1, ZBTB7A, KLF13, EFHD2,
LONP1, SFTPC, TNS1, TBX3, CTSK, POP7, NVL, INTS6, PLCB3, COPS7A, NEAT1, NUCB1, OSBPL10, TSPAN4, CIT, GTPBP2, PXN, GRIA2, NOTCH2NLA, EHBP1L1, KIAA0930, MICAL2, RPL10, WDR13, ACSL3,
PILRB, MMP2, CD9, POU2AF1, MICALL2, TCIM, AZGP1, PLXND1, RHOBTB2, NCDN, ZCCHC24, ARHGEF18, PTGDS, SDC3, MTMR1, FSD1, ADH1B, AKT1, OGDH, ZCCHC2, LIMCH1, WDTC1, CADM1, BANK1, KRT7,
ZMYND8, FAM50A, WBP2, NAV2, STIP1, ZFP36L1, KPNA6, WDR26, GTF3C1, ELAPOR1, IL13RA2, NBPF10, TRIB3, MORC2, MGRN1, ARPC4, WIPI2, PNPLA6, TSC2, ULK1, CALCOCO1, NUDC, SRRT, DUSP5, TAF6,
HCRT, MLXIP, AP2M1, JUND, MAF, LTBR, APMAP, SRCAP, DNAJA3, PDGFA, BCAP31, TRPV6, MAGEB2, SCGB1D2, MAD1L1, ISG15, TRIB1, PRKAR1A, ECM1, FARP1, GTSE1, MIOS, PFN1, YTHDF1

Decreased expression (249):
CSTA PI3 ARID4A S100A9 TSPAN8 FABP5 S100A7 BMP4 CEMIP F2RL1 ANXA1 HS2ST1 ABLIM1 DKK1 RGS10 CARMIL1 CD200 LMO2 SPRR3 KLK8 KLK6 ID4 S100A8 KLK10 EMP1
SERPINB1 ADD3 COL1A2 POSTN DOK5 TSPAN6 COL3A1 COL5A2 B3GNT2 FABP7 MEN1 RARRES1 LYZ CXCL8 LCN2 MARCKS SRPX2 VSNL1 SPRR1B AGT PLCB1 PITX1 CALB1 RGCC HOXB7
LY6D ME2 SERPINB2 FAR2 CLDN10 SPRR2B FCGBP ADM KRT13 GMDS SLPI SELL CRIP1 TMEM14A CDC42 MDFIC S100P MAL SPRR1A PITX3 TM4SF1 DLK1 ASCL1 ACTA2 SERPINB3
TYRP1 COMMD10 ERAP2 LOX IL1R2 SERPINB5 CEACAM5 SET BEX1 GPX2 TLR4 DSG3 ANXA2P2 TMEM176A LGALS13 GMFG CD14 SKP1 RPRD1A CD93 MYO1C TOX PTBP3 PLPBP CCNG1
C5AR1 ARHGEF3 MNDA HSPD1 LOXL1 NELL2 SELENOT TFDP1 RAB4A MUC4 KDELR3 S1PR1 AOC1 DARS1 CD164 GASK1B VCAN NUDT21 PIGP CD69 VNN1 CFI NAP1L3 LTBP1 UCHL1
PDE4B SERPINB4 LAPTM5 RBM3 RIDA DEFB1 SLC4A4 PAN2 FERMT1 YIPF5 OLFML3 CA12 EPYC REEP5 FGF9 SLC2A5 SLC35A5 FLI1 ANXA2 MGP MECOM ALDH1A1 LRRN3 COX7A1 SLC1A3
PLSCR4 SLC2A3 GPX7 EIF1AY MAFF CHMP2B NDFIP1 SLN ACADM IFT52 GYPC LSM1 NREP CAPRIN1 KRT19 NID2 TADA2A GIMAP6 BGN MYB ID3 SCRG1 TPK1 ASH2L EAPP
CA2 PODXL ACAT2 OXA1L DHRS3 TMEM230 SLC16A1 CALCRL ACOX2 KRT15 PHLDA1 AKAP8 TMEM176B PKP2 HS3ST1 GCA LY96 RMND1 SRGN SNRPD1 CTSG SLC2A10 ITM2A LXN TMEM47
HAUS4 TNFSF4 NRN1 PROM1 NDUFS4 GNS SRP72 NUDT4 CSTB TEK EXOC5 CD34 CALML4 HSDL2 SULF1 NDUFB5 RASSF2 GIMAP4 LASP1 CDH2 MRPS33 ALOX5AP CCNA2 CLIC5 SLC7A7
MAGEH1 COL11A1 S100A14 GUCY2C PRKCQ PELI2 PSMD10 SELENOF CAND1 KIF5C HEY1 CLEC11A CXCL3 MYRF SPON1 CRYZ RPP40 TMOD3 IFITM3 PRKCH FGFBP1 TNFSF10 SPATS2L CANX
